# CPC011 VCAP 6H-lofepramine-10.0

Organism: Homo sapiens
Source: Enrichr library LINCS L1000 Chem Pert
Set type: genes differentially expressed after treatment with a drug or compound
Resource: https://clue.io/

Up-regulated or higher (34):
- ADAMTS8 (ADAM metallopeptidase with thrombospondin type 1 motif 8)
- ADK (adenosine kinase)
- AFF1 (ALF transcription elongation factor 1)
- AMDHD2 (amidohydrolase domain containing 2)
- ANKRD12 (ankyrin repeat domain 12)
- ARHGAP28 (Rho GTPase activating protein 28)
- ATF7IP (activating transcription factor 7 interacting protein)
- BATF (basic leucine zipper ATF-like transcription factor)
- BMP7 (bone morphogenetic protein 7)
- CA12 (carbonic anhydrase 12)
- CAPN10 (calpain 10)
- CASP1 (caspase 1)
- CD81 (CD81 molecule)
- CHRDL1 (chordin like 1)
- CTTN (cortactin)
- DLEC1 (DLEC1 cilia and flagella associated protein)
- DPYSL4 (dihydropyrimidinase like 4)
- DRAM1 (DNA damage regulated autophagy modulator 1)
- DSG2 (desmoglein 2)
- ERG28 (ergosterol biosynthesis 28 homolog)
- FRZB (frizzled related protein)
- GPR161 (G protein-coupled receptor 161)
- HNRNPA3 (heterogeneous nuclear ribonucleoprotein A3)
- HUNK (hormonally up-regulated Neu-associated kinase)
- IFT81 (intraflagellar transport 81)
- LPCAT4 (lysophosphatidylcholine acyltransferase 4)
- NAXD (NAD(P)HX dehydratase)
- NOTCH1 (notch receptor 1)
- NPRL3 (NPR3 like, GATOR1 complex subunit)
- PLEKHM1 (pleckstrin homology and RUN domain containing M1)
- PTPRB (protein tyrosine phosphatase receptor type B)
- RENBP (renin binding protein)
- RETREG2 (reticulophagy regulator family member 2)
- TRAPPC6A (trafficking protein particle complex subunit 6A)

Down-regulated or lower (12):
ACO2, AKT1, GRID2, BMP7, C2CD2, FKBP1A, PLCB3, CHD3, ITGBL1, SMNDC1, COLGALT2, CDKN2D
